LJP009 HT29 24H-RAF 265-1.11
Homo sapiens, Enrichr library LINCS L1000 Chem Pert

Set type: genes differentially expressed after treatment with a drug or compound
Resource: https://clue.io/

Up-regulated or higher (70):
TNFSF10, TDO2, CLCA1, IFIT1, GBP1, ATF3, OAS1, SLC44A4, PDZK1IP1, CP, MOK, CFB, IFI44L, BPHL, MUC16, C5AR1, TMOD1, TMT1A, REEP5, SULT1A1, ITM2C, ITFG1, OPTN, CCNG1, MECOM,
ASS1, IFI6, CLIC5, GAS1, ENPP1, EHF, IL7R, CHN1, RNASE1, DCN, PAPSS2, PID1, PTGDS, IFITM1, WLS, IFI44, KDELR3, MT1M, ISG15, CYP4B1, IGFBP2, BIRC3, BST2, LGALS1, AOC1,
GCC2, LGALS3BP, QPRT, SPON1, SERPINF1, PPIC, FCGBP, PHGDH, TPPP3, PLAC8, CRIP1, ALDH7A1, IFI27, CBS, NMI, FGFR3, ADAMTS1, LOC100505650, DAPK1, MT1F

Down-regulated or lower (41):
- ACTC1 (actin alpha cardiac muscle 1)
- AKR1C1 (aldo-keto reductase family 1 member C1)
- AREG (amphiregulin)
- BOP1 (BOP1 ribosomal biogenesis factor)
- CAV2 (caveolin 2)
- CDH3 (cadherin 3)
- CIAPIN1 (cytokine induced apoptosis inhibitor 1)
- CPE (carboxypeptidase E)
- CYP1B1 (cytochrome P450 family 1 subfamily B member 1)
- DDX10 (DEAD-box helicase 10)
- DSP (desmoplakin)
- EGR1 (early growth response 1)
- EIF1AX (eukaryotic translation initiation factor 1A X-linked)
- EREG (epiregulin)
- FABP5 (fatty acid binding protein 5)
- FHL1 (four and a half LIM domains 1)
- FLNA (filamin A)
- FOSL1 (FOS like 1, AP-1 transcription factor subunit)
- FPGS (folylpolyglutamate synthase)
- HBEGF (heparin binding EGF like growth factor)
- HOMER1 (homer scaffold protein 1)
- IFRD2 (interferon related developmental regulator 2)
- KRT14 (keratin 14)
- KRT6B (keratin 6B)
- MET (MET proto-oncogene, receptor tyrosine kinase)
- MSN (moesin)
- MTCL1 (microtubule crosslinking factor 1)
- NFIB (nuclear factor I B)
- ODC1 (ornithine decarboxylase 1)
- PAICS (phosphoribosylaminoimidazole carboxylase and phosphoribosylaminoimidazolesuccinocarboxamide synthase)
- PDLIM1 (PDZ and LIM domain 1)
- PEG10 (paternally expressed 10)
- PHLDA1 (pleckstrin homology like domain family A member 1)
- POSTN (periostin)
- PRKAG2 (protein kinase AMP-activated non-catalytic subunit gamma 2)
- SERPINB5 (serpin family B member 5)
- SFTPB (surfactant protein B)
- SORBS1 (sorbin and SH3 domain containing 1)
- SPOCK1 (SPARC (osteonectin), cwcv and kazal like domains proteoglycan 1)
- SPRR1B (small proline rich protein 1B)
- TGFA (transforming growth factor alpha)
